Gene list: rifabutin-4527
Species: Homo sapiens
Database: Harmonizome dataset CMAP Signatures of Differentially Expressed Genes for Small Molecules
Set type: small molecule perturbation
Association: gene-small molecule associations by differential expression of gene following small molecule perturbation
Measurement: gene expression by microarray

Increased expression (99):
STOM, SHOX2, LMCD1, ELOVL4, CLDN8, CAPN3, ATP7A, AKR1C2, ST3GAL5, SLC31A2, PCDH17, MLYCD, RETREG1, ENTPD3, NR4A2, SAMSN1, PDGFRA, PCDH7, BMP4, SCEL, SYT1, CPM, RGL1, CITED1, TNIK,
PLPPR4, COBL, TUBB2B, ASAP3, KCNJ2, MAK, SOSTDC1, DIPK1A, SYNE3, SRGAP3, TGFBR3, H2AC16, CDKN1A, CHN2, ABAT, LINC03124, PSMB9, RRAGD, DNAJC6, PLAG1, RNF24, ARHGAP26, STC1, ASMTL, SH3GL3,
CEP68, CYTH1, GUCY1B1, BIRC3, DUSP10, CORO1A, EREG, RAI2, MAPT, ST8SIA1, GK, LOC100130741, RNASE2, PRKCA, PAIP2B, HOXA1, SLC30A1, CLDN1, STON1, PLSCR4, COL21A1, GAD1, MERTK, ARG2, BEX1,
GMPR, FYN, GRAMD1C, SERPINI1, VCAN, PRKAR2B, DPYSL4, PRPH, RLN1, RGS4, EYA3, CLCN7, DNAAF1, DNAJC12, CYTH4, AKR1C1, MAL, GRK5, GPRC5B, KIF5C, ABCG1, PDE4DIP, CXCR4, FAM110B

Decreased expression (98):
- SH3TC2 (SH3 domain and tetratricopeptide repeats 2)
- ZBED1 (zinc finger BED-type containing 1)
- CPNE7 (copine 7)
- TARBP2 (TARBP2 subunit of RISC loading complex)
- ZNF197 (zinc finger protein 197)
- ZNF532 (zinc finger protein 532)
- KMT5B (lysine methyltransferase 5B)
- BCAR3 (BCAR3 adaptor protein, NSP family member)
- SMYD5 (SMYD family member 5)
- LY6G5C (lymphocyte antigen 6 family member G5C)
- RBM4B (RNA binding motif protein 4B)
- NFIX (nuclear factor I X)
- LMNB2 (lamin B2)
- TEDC2 (tubulin epsilon and delta complex 2)
- MX1 (MX dynamin like GTPase 1)
- ATG16L1 (autophagy related 16 like 1)
- KAT6B (lysine acetyltransferase 6B)
- PARP3 (poly(ADP-ribose) polymerase family member 3)
- RIN1 (Ras and Rab interactor 1)
- STK16 (serine/threonine kinase 16)
- SLC25A23 (solute carrier family 25 member 23)
- HDAC7 (histone deacetylase 7)
- RIN2 (Ras and Rab interactor 2)
- GRWD1 (glutamate rich WD repeat containing 1)
- GTF2I (general transcription factor IIi)
- MEPCE (methylphosphate capping enzyme)
- CPEB1 (cytoplasmic polyadenylation element binding protein 1)
- TENM4 (teneurin transmembrane protein 4)
- GPATCH3 (G-patch domain containing 3)
- ERN2 (endoplasmic reticulum to nucleus signaling 2)
- TRIM16 (tripartite motif containing 16)
- CTCF (CCCTC-binding factor)
- UNKL (unk like zinc finger)
- PPRC1 (PPARG related coactivator 1)
- NDP (norrin cystine knot growth factor NDP)
- RRAGB (Ras related GTP binding B)
- BCL7A (BAF chromatin remodeling complex subunit BCL7A)
- UBXN8 (UBX domain protein 8)
- KAT7 (lysine acetyltransferase 7)
- LRRK1 (leucine rich repeat kinase 1)
- CORT (cortistatin)
- KEAP1 (kelch like ECH associated protein 1)
- LANCL2 (LanC like glutathione S-transferase 2)
- TMEM254 (transmembrane protein 254)
- ARHGAP19 (Rho GTPase activating protein 19)
- DEAF1 (DEAF1 transcription factor)
- HIRIP3 (HIRA interacting protein 3)
- TMEM268 (transmembrane protein 268)
- SMARCB1 (SWI/SNF related BAF chromatin remodeling complex subunit B1)
- ENTR1 (endosome associated trafficking regulator 1)
- UBTF (upstream binding transcription factor)
- HAS2 (hyaluronan synthase 2)
- CTPS1 (CTP synthase 1)
- TRPM2 (transient receptor potential cation channel subfamily M member 2)
- CYTH2 (cytohesin 2)
- ADCY6 (adenylate cyclase 6)
- ZNF787 (zinc finger protein 787)
- RBM23 (RNA binding motif protein 23)
- GABPA (GA binding protein transcription factor subunit alpha)
- FAAP24 (FA core complex associated protein 24)
- ZNF358 (zinc finger protein 358)
- RBL1 (RB transcriptional corepressor like 1)
- USP21 (ubiquitin specific peptidase 21)
- KCTD15 (potassium channel tetramerization domain containing 15)
- ZNF33B (zinc finger protein 33B)
- NMI (N-myc and STAT interactor)
- CENPT (centromere protein T)
- HMGA2 (high mobility group AT-hook 2)
- PLEKHO1 (pleckstrin homology domain containing O1)
- NUPR1 (nuclear protein 1, transcriptional regulator)
- SPAG7 (sperm associated antigen 7)
- ZNF282 (zinc finger protein 282)
- INTS14 (integrator complex subunit 14)
- PGGT1B (protein geranylgeranyltransferase type I subunit beta)
- LUC7L2 (LUC7 like 2, pre-mRNA splicing factor)
- LYL1 (LYL1 basic helix-loop-helix family member)
- WARS2 (tryptophanyl tRNA synthetase 2, mitochondrial)
- MBTPS2 (membrane bound transcription factor peptidase, site 2)
- ERMAP (erythroblast membrane associated protein (Scianna blood group))
- IL17RA (interleukin 17 receptor A)
- SMG9 (SMG9 nonsense mediated mRNA decay factor)
- CYP20A1 (cytochrome P450 family 20 subfamily A member 1)
- PALMD (palmdelphin)
- CABYR (calcium binding tyrosine phosphorylation regulated)
- ARAP3 (ArfGAP with RhoGAP domain, ankyrin repeat and PH domain 3)
- GMEB1 (glucocorticoid modulatory element binding protein 1)
- ADGRG6 (adhesion G protein-coupled receptor G6)
- CNTNAP1 (contactin associated protein 1)
- YJU2 (YJU2 splicing factor homolog)
- MTHFS (methenyltetrahydrofolate synthetase)
- INHBB (inhibin subunit beta B)
- HSD17B8 (hydroxysteroid 17-beta dehydrogenase 8)
- RCC1L (RCC1 like)
- STRN4 (striatin 4)
- CASD1 (CAS1 domain sialic acid O acetyltransferase 1)
- SLC39A7 (solute carrier family 39 member 7)
- MKS1 (MKS transition zone complex subunit 1)
- LMNB1 (lamin B1)
